Organism: Homo sapiens
Source: Enrichr library L1000 Kinase and GPCR Perturbations
Set type: genes differentially expressed after knockdown, knockout, mutation or overexpression of the named gene
Resource: https://clue.io/

Up-regulated or higher (300):
FAS, HOXA3, E4F1, ZBTB7C, EP300, PCDHGA1, SSUH2, GLRA1, PSG3, DUSP21, PTGIR, MAGOH2P, EEF1AKMT3, TMEM132A, DCAF6, HCRTR1, TFAP2A, NCR2, CA6, STUM, PCDH11X, ZNF205-AS1, PPIL2, PRDM10, HYOU1,
C22orf46P, LLPH, MLL4, TP63, GPATCH8, TOP3B, ACLY, TESPA1, TBC1D22A, AZGP1P1, BCORL1, RBMY2FP, PROZ, CSN2, SQSTM1, CCKAR, H4C6, TMOD2, PRKCE, MAGEB1, DNAJC13, CAMK2A, CBLB, LAMTOR5, KIR2DL3,
HDLBP, SYT5, DDR1-DT, TMEM151B, KLHL1, DOCK6, LIMS3, NDST2, WRNIP1, IL3, STK25, MGC2889, CLCN6, ESRRB, PIP5K1C, THAP9, CINP, KIF24, BTBD7, UBAP2L, ELOVL5, EZH1, SDK2, VPS41, ACKR5,
ARR3, CDKL3, PLXNB2, RPL24, PPIAL4A, POLR2E, SOX2, OR10J1, GABRB3, DLX6, COQ8B, RBFOX2, LINC00328, ARL15, SUGP1, FGF20, AP3B2, CADM3, FAM120C, CRLF2, CDKL5, NPVF, BLCAP, REN, GRIK2,
ANK2, IL3RA, HNRNPA3P1, H2BC14, CDC50A, ANKRD36BP2, GPN2, TRPC4, NPAS2, NPHP1, PITPNM3, KRT35, TEX13A, ASIC3, TUB, ADORA3, GARNL3, PDGFD, ST8SIA2, WBP2, DUSP11, FOXG1, THOC5, H2AP, MATN1,
WDR25, NAA11, PSG1, LOC1720, LOC729799, MAGEB4, RPS3A, DIO3, ADRA1A, KIR3DL1, LINC00837, FAM50A, XCR1, PRDM11, KCNG1, ID2B, AGBL3, MUSK, RCBTB1, ZMAT4, ADAMTS20, MAGEL2, PLA2G2E, PAPPA, NEURL1,
IKZF2, ZNF280A, CELA2A, MYO7B, GRIA4, SEC14L3, KPNA6, DHX35, CSPG4, CASP10, SMIM14, MPIG6B, EPHA3, MORC1, FBXL18, NLRP1, FAM13C, UTF1, WDR45, H4C7, CPSF1, SERPINA3, LOC100131510, GPR50, AP5Z1,
TMEM238L, LOC100131298, NDST1, GNGT1, BPI, DAXX, CHRNB4, GPR176, KNL1, ARID3A, LOC100093698, HUWE1, CCZ1, GPR75, CA5B, RPL10, DNAJC28, NTAQ1, OR7A10, MYT1, NR2E3, AP4S1, ME2, MAP2, SIPA1L3,
GJA9, PSAP, TBX19, RNPS1, MAGEB3, TMEM143, FOXD3, TAS2R3, MIA2, ASIC1, GFI1, KCNK13, TPM2, MORC2, ZXDB, CADM1, GNG13, PHGDH, ITGA10, CRYZL1, SOX14, OR2J3, BAIAP3, DRD3, HCN4,
HPSE, GSPT2, REG1B, NDUFA8, PSG9, PLSCR3, JCHAIN, BBS9, CHAT, LCP1, PSMD9, GEM, MLXIP, GH2, KCNA1, IL4, GALR2, PDE6A, FGF22, AKIP1, IFNW1, KIR2DS4, LINC00474, GSDMB, ZSCAN26,
RTN2, MC3R, PRDM16, APBB2, ADRA1B, MT1F, RFX1, RBM26, MICOS10P1, FBXO4, JAG1, NOL12, SLC52A1, ATP2B3, CLPS, RLBP1, LOC100130331, TRMT44, CD70, HES2, AGRP, GPR4, GUCY1A2, ZNF701, ZNF839,
N4BP2L2-IT2, IRAK3, TMBIM6, MEG3, KIDINS220, CD164, LOC100170939, LOC400084, CCL17, MAP3K9, NOVA2, GBX1, DNPEP, OR6A2, HLA-DRB4, IGKV4-1, CDY1, CYB5R3, LINC00574, ABI3BP, TAAR5, MAPK8IP3, SIGLEC8, POFUT2, ZNF500

Down-regulated or lower (300):
PTGER2, SLC2A10, ZMYND10, VWA8, POLR2G, PTPN21, INTS3, TAS2R16, TMEM50A, MAPK8, ABCA6, IL36RN, GLRX3, TCF25, PCDHB13, PSMC4, ODF1, PKNOX1, PPIA, TROAP, WDR33, ZNF280B, BUB1, POLQ, KLK15,
SOCS3, RAB3D, TSC22D2, SH2D1A, TRPM2, DEPDC1, LEPROTL1, INF2, SLC6A13, PLA2G15, OR2H2, PRB4, PIAS1, DNAJC16, C2orf42, HS3ST3B1, MAP3K1, MIS18A, GIPR, STUB1, SMAD6, FNTB, PITPNA, KCNA3, RNF8,
ANKRD7, STAG1, ITGB8, TIMELESS, APH1B, GLB1, TP53AIP1, ASRGL1, FAM153A, PIK3R4, CCDC86, CNGB1, SLC22A5, SMPD1, LIMD1, FGF17, CCDC134, CIC, FANCI, SCAF11, SUZ12, OR1F2P, PSMC3, LTBP3, STRADA,
TPRKB, ALKBH4, TMED10, SPRY4, RPS24, BAD, OLAH, ARSF, SHCBP1L, H2AC18, TMEM214, ZHX3, CEP76, ORC6, IK, LAMA1, TP53, CDC25B, CYBB, RBBP4, PRKY, KIR3DX1, GOLGA2, CNNM3, OR7A17,
PRKACG, NOSIP, RINT1, R3HDM4, MALT1, ZNF443, ASF1B, PPP2R3C, NAALADL1, CYP2W1, AGPAT3, RBBP7, DZIP3, PEPD, SCAMP1, NOS3, HPRT1, POLR2D, TCP11, TEDC2, DGCR6L, SMAD3, BHMT2, NT5DC2, PAPOLG,
TSPOAP1, CYP3A5, LYRM2, CCDC25, PRELID3A, C14ORF56, LY6G5C, ANKRD2, DIP2C, ITGB5, MRPL28, AKT2, PPP4R2, ENAH, SMARCD2, RFC3, ETFB, SETD3, GABRA6, NOL8, MKKS, CARD14, TCTN1, SDAD1, TRIM28,
FUT5, VAV1, ACSBG2, GNAT1, HLCS, CYB561, RABIF, MCM3, SIGLEC5, EPCAM, NOL9, TGM3, GSDME, TMPRSS5, C11orf24, VRK3, H2BC3, ABCA2, ZCCHC14, TAF5, GOLGA5, GYPE, ZNF146, IPO7, DYRK1A,
RSPH14, RNLS, DDR1, C2orf72, RPP38, GPR25, SPG21, GABRG3, MGAT4A, ICMT, MDC1, TBKBP1, MTUS2, PCNA, SON, ASMT, DHRS7, DNAJC7, IL33R, LRCH4, OSM, IL36A, HRAS, DYRK1B, LOC145678,
HNF1B, CELF1, NEUROG1, CD28, URI1, NR1H2, NDUFS7, SUV39H1, DBP, PRKAB2, MRM1, U2AF1, TNFRSF4, SRPK1, CHRM2, PTPRD, SIRAL2, KCNA4, TSEN34, ATXN7L1, ZNF473, RASSF1, KLF17P1, RPL32, CDC45,
TRAP1, ZNF3, PRKAG2, MCM9, SUPT6H, LAMA5, NDUFV2, ADARB2, ATF6B, TRAM2, RAPSN, RBKS, WDR76, HNRNPA0, HCG26, H2AX, ELOA, AGMAT, KCTD2, HOXC5, PUF60, CENPS, SLC35C1, TFAM, PHLPP2,
THAP3, OR1E1, MSH3, RAE1, COG2, ODAD2, STEAP4, TTC38, NPHP4, SUCLG2, RRM1, ADISSP, CBR1, UCP3, RFC2, GDF10, IPO8, SLC34A1, KDM5A, PARP1, TRPM6, MARCHF2, CCNJ, NUFIP1, GGPS1,
C1orf116, NUDCD3, ACRV1, TNFSF14, MYF6, ATF7, DNAAF8, MSL2, PIP4K2B, LRCH1, TMEM80, NUP205, SNRNP35, FAM20B, NDUFA3, RIC8B, MMP19, GPRIN2, MAP1A, RPS13, LTB4R2, EIF5, TEDAR, POLD1, MBOAT7

Gene set: PKN1 knockdown 96h PC3
